# CPC016 MCF7 24H-mrs 1220-10.0

Organism: Homo sapiens
Source: Enrichr library LINCS L1000 Chem Pert
Set type: genes differentially expressed after treatment with a drug or compound
Resource: https://clue.io/

Up-regulated or higher (70):
AASS, ABAT, ABCA1, ADH5, AKR1B1, ALDOB, ALX3, AMDHD2, ANKRD12, ARIH1, ASB4, ATP6V1E1, ATRAID, BNC2, BTN2A2, C11ORF48, C5, CAPZA2, CCDC106, CCR9, CD81, CD93, CDC40, CDHR1, CHPF2,
CLN3, CTNNAL1, DAP, DDX4, DNAI2, DTL, DTNB, EP300, EPHA3, ERGIC3, ERLIN1, FOSL1, GAPDH, GPC1, HNF4G, IFT20, IL16, JPT2, KCNA6, KLHL21, KXD1, LOX, LOXL1, LYRM1, MBNL1,
MELK, MLNR, NR0B2, NUP42, PKP3, PMM2, PNLIPRP2, PTK2B, RAB11B, RAC2, RFC2, SH3BP5, SIGLEC8, SLC27A3, SMC1A, SPICE1, SYNGR3, TM2D3, TMEM258, UBQLN2

Down-regulated or lower (56):
ALG8, DNAJA2, FZR1, CD6, IKBKB, DGKE, BCL7A, ADGRE5, IL1R1, RAB31, CCDC15, CDS2, NET1, CRYGC, KYAT3, SYNE2, DENND3, HMMR, CD80, PRAMEF11, IGFBP1, APOE, IL27RA, HBB, BAZ2A,
CPA2, AHCYL2, PIN1, ATP2A3, MLLT11, ACOX1, CCDC33, CLEC7A, ITGA7, NRP1, ARHGAP32, CDC14B, CRIPT, DCP1A, MTCL1, ERLIN1, ATXN1, ABHD5, FERMT2, CA5BP1, CCDC40, WIPF2, EAF2, EIF5A, H1-10,
DCPS, GPR161, CD164, ARHGAP33, CLDN18, CASP10
